CPC006 THP1 6H-geldanamycin-10.0
Homo sapiens, Enrichr library LINCS L1000 Chem Pert

Set type: genes differentially expressed after treatment with a drug or compound
Resource: https://clue.io/

Up-regulated or higher (105):
- JAG2 (jagged canonical Notch ligand 2)
- ARIH1 (ariadne RBR E3 ubiquitin protein ligase 1)
- CCL25 (C-C motif chemokine ligand 25)
- PTK2B (protein tyrosine kinase 2 beta)
- PTMA (prothymosin alpha)
- GLRX (glutaredoxin)
- ITGA4 (integrin subunit alpha 4)
- CRYGB (crystallin gamma B)
- PEX1 (peroxisomal biogenesis factor 1)
- ALDH7A1 (aldehyde dehydrogenase 7 family member A1)
- NOTCH2 (notch receptor 2)
- CRYGC (crystallin gamma C)
- PIP4K2A (phosphatidylinositol-5-phosphate 4-kinase type 2 alpha)
- CCKBR (cholecystokinin B receptor)
- CCND2 (cyclin D2)
- IDUA (alpha-L-iduronidase)
- HUNK (hormonally up-regulated Neu-associated kinase)
- RELB (RELB proto-oncogene, NF-kB subunit)
- HSPH1 (heat shock protein family H (Hsp110) member 1)
- KAZN (kazrin, periplakin interacting protein)
- LSM14A (LSM14A mRNA processing body assembly factor)
- CCNB1 (cyclin B1)
- ZNF335 (zinc finger protein 335)
- COMMD4 (COMM domain containing 4)
- ITGB3 (integrin subunit beta 3)
- RITA1 (RBPJ interacting and tubulin associated 1)
- AKR1A1 (aldo-keto reductase family 1 member A1)
- CHST5 (carbohydrate sulfotransferase 5)
- TBC1D1 (TBC1 domain family member 1)
- GABPB1 (GA binding protein transcription factor subunit beta 1)
- NUDT7 (nudix hydrolase 7)
- COPS8 (COP9 signalosome subunit 8)
- RPS6KB1 (ribosomal protein S6 kinase B1)
- CYP51A1 (cytochrome P450 family 51 subfamily A member 1)
- TAPBPL (TAP binding protein like)
- TCTN3 (tectonic family member 3)
- SOS2 (SOS Ras/Rho guanine nucleotide exchange factor 2)
- KCNK5 (potassium two pore domain channel subfamily K member 5)
- CPD (carboxypeptidase D)
- ENPP1 (ectonucleotide pyrophosphatase/phosphodiesterase 1)
- PI3 (peptidase inhibitor 3)
- CAPN10 (calpain 10)
- THOC2 (THO complex subunit 2)
- TJAP1 (tight junction associated protein 1)
- ITGBL1 (integrin subunit beta like 1)
- KDM4A (lysine demethylase 4A)
- ZKSCAN5 (zinc finger with KRAB and SCAN domains 5)
- ACAA2 (acetyl-CoA acyltransferase 2)
- AFF1 (ALF transcription elongation factor 1)
- FBXO7 (F-box protein 7)
- EXOSC4 (exosome component 4)
- GMDS (GDP-mannose 4,6-dehydratase)
- PRKX (protein kinase cAMP-dependent X-linked catalytic subunit)
- CLIP1 (CAP-Gly domain containing linker protein 1)
- APOOL (apolipoprotein O like)
- FAM168A (family with sequence similarity 168 member A)
- ZNF586 (zinc finger protein 586)
- DAPK1 (death associated protein kinase 1)
- PACC1 (proton activated chloride channel 1)
- MYCBP2 (MYC binding protein 2)
- TLE4 (TLE family member 4, transcriptional corepressor)
- ZNF451 (zinc finger protein 451)
- PTPRC (protein tyrosine phosphatase receptor type C)
- OR10J1 (olfactory receptor family 10 subfamily J member 1)
- PHGDH (phosphoglycerate dehydrogenase)
- ZNF10 (zinc finger protein 10)
- CDC14B (cell division cycle 14B)
- MPZL1 (myelin protein zero like 1)
- SLC25A13 (solute carrier family 25 member 13)
- EPOR (erythropoietin receptor)
- DICER1 (dicer 1, ribonuclease III)
- MELK (maternal embryonic leucine zipper kinase)
- TXNRD1 (thioredoxin reductase 1)
- ABCF2 (ATP binding cassette subfamily F member 2)
- CCDC144A (coiled-coil domain containing 144A)
- RPA2 (replication protein A2)
- IFNGR1 (interferon gamma receptor 1)
- IFT122 (intraflagellar transport 122)
- ARF6 (ARF GTPase 6)
- G6PC2 (glucose-6-phosphatase catalytic subunit 2)
- IPPK (inositol-pentakisphosphate 2-kinase)
- PLA2G2E (phospholipase A2 group IIE)
- IMPG1 (interphotoreceptor matrix proteoglycan 1)
- DECR2 (2,4-dienoyl-CoA reductase 2)
- TG (thyroglobulin)
- PSORS1C2 (psoriasis susceptibility 1 candidate 2)
- STIMATE (STIM activating enhancer)
- YME1L1 (YME1 like 1 ATPase)
- PUS7L (pseudouridine synthase 7 like)
- C5 (complement C5)
- KBTBD11 (kelch repeat and BTB domain containing 11)
- WDR7 (WD repeat domain 7)
- PGAM1 (phosphoglycerate mutase 1)
- ADAP1 (ArfGAP with dual PH domains 1)
- ZBTB24 (zinc finger and BTB domain containing 24)
- DMWD (DM1 locus, WD repeat containing)
- CALHM2 (calcium homeostasis modulator family member 2)
- AKIRIN2-AS1
- ATP6V0A1 (ATPase H+ transporting V0 subunit a1)
- MAP7D1 (MAP7 domain containing 1)
- IGHM (immunoglobulin heavy constant mu)
- ANGEL2 (angel homolog 2)
- HSP90B1 (heat shock protein 90 beta family member 1)
- MRM2 (mitochondrial rRNA methyltransferase 2)
- REEP4 (receptor accessory protein 4)

Down-regulated or lower (90):
- NCK2 (NCK adaptor protein 2)
- CEP57 (centrosomal protein 57)
- ARF1 (ARF GTPase 1)
- IKBKE (inhibitor of nuclear factor kappa B kinase subunit epsilon)
- ANO10 (anoctamin 10)
- BBS4 (Bardet-Biedl syndrome 4)
- NIPSNAP2 (nipsnap homolog 2)
- HBB (hemoglobin subunit beta)
- ALX3 (ALX homeobox 3)
- ABCG4 (ATP binding cassette subfamily G member 4)
- DCAF7 (DDB1 and CUL4 associated factor 7)
- CAMK2A (calcium/calmodulin dependent protein kinase II alpha)
- PSMG1 (proteasome assembly chaperone 1)
- GRM2 (glutamate metabotropic receptor 2)
- ARFIP1 (ARF interacting protein 1)
- TENT4A (terminal nucleotidyltransferase 4A)
- NRAS (NRAS proto-oncogene, GTPase)
- EXTL3 (exostosin like glycosyltransferase 3)
- MRPL19 (mitochondrial ribosomal protein L19)
- BAHD1 (bromo adjacent homology domain containing 1)
- OPLAH (5-oxoprolinase, ATP-hydrolysing)
- BCL2L1 (BCL2 like 1)
- ARRB2 (arrestin beta 2)
- AHCYL2 (adenosylhomocysteinase like 2)
- MICALL1 (MICAL like 1)
- CSTF1 (cleavage stimulation factor subunit 1)
- ATP2A3 (ATPase sarcoplasmic/endoplasmic reticulum Ca2+ transporting 3)
- LPGAT1 (lysophosphatidylglycerol acyltransferase 1)
- COBLL1 (cordon-bleu WH2 repeat protein like 1)
- ATF7IP (activating transcription factor 7 interacting protein)
- FUBP3 (far upstream element binding protein 3)
- CYP2A6 (cytochrome P450 family 2 subfamily A member 6)
- UGGT1 (UDP-glucose glycoprotein glucosyltransferase 1)
- CD7 (CD7 molecule)
- CCPG1 (cell cycle progression 1)
- EED (embryonic ectoderm development)
- ACYP2 (acylphosphatase 2)
- HSD17B12 (hydroxysteroid 17-beta dehydrogenase 12)
- EXO5 (exonuclease 5)
- HNRNPL (heterogeneous nuclear ribonucleoprotein L)
- CCNF (cyclin F)
- B4GALT4 (beta-1,4-galactosyltransferase 4)
- SINHCAF (SIN3-HDAC complex associated factor)
- CRLF3 (cytokine receptor like factor 3)
- COASY (Coenzyme A synthase)
- NOTCH1 (notch receptor 1)
- CPNE3 (copine 3)
- SMNDC1 (survival motor neuron domain containing 1)
- ADRB3 (adrenoceptor beta 3)
- MAPKAPK5 (MAPK activated protein kinase 5)
- CLTB (clathrin light chain B)
- CREBBP (CREB binding lysine acetyltransferase)
- NOSIP (nitric oxide synthase interacting protein)
- FCGR2C (Fc gamma receptor IIc (gene/pseudogene))
- RAI14 (retinoic acid induced 14)
- CREBZF (CREB/ATF bZIP transcription factor)
- ASAP3 (ArfGAP with SH3 domain, ankyrin repeat and PH domain 3)
- ACTG1 (actin gamma 1)
- CDC25A (cell division cycle 25A)
- ABLIM1 (actin binding LIM protein 1)
- DEPDC5 (DEP domain containing 5, GATOR1 subcomplex subunit)
- CCN2 (cellular communication network factor 2)
- BDH2 (3-hydroxybutyrate dehydrogenase 2)
- CIB2 (calcium and integrin binding family member 2)
- DLGAP4 (DLG associated protein 4)
- BPESC1 (blepharophimosis, epicanthus inversus and ptosis candidate 1)
- ATP2B1 (ATPase plasma membrane Ca2+ transporting 1)
- CENPE (centromere protein E)
- ARL6IP4 (ARF like GTPase 6 interacting protein 4)
- CASP2 (caspase 2)
- GLP2R (glucagon like peptide 2 receptor)
- ARHGAP33 (Rho GTPase activating protein 33)
- CRHR2 (corticotropin releasing hormone receptor 2)
- PRKACA (protein kinase cAMP-activated catalytic subunit alpha)
- ADCY2 (adenylate cyclase 2)
- FOXG1 (forkhead box G1)
- DNAL4 (dynein axonemal light chain 4)
- ATF4 (activating transcription factor 4)
- CLDN5 (claudin 5)
- DNAH17 (dynein axonemal heavy chain 17)
- DUSP4 (dual specificity phosphatase 4)
- UTP25 (UTP25 small subunit processome component)
- GATA3 (GATA binding protein 3)
- FH (fumarate hydratase)
- ADSS2 (adenylosuccinate synthase 2)
- FAM182B (family with sequence similarity 182 member B)
- TMCO1 (transmembrane and coiled-coil domains 1)
- TSEN2 (tRNA splicing endonuclease subunit 2)
- HEMK1 (HemK methyltransferase 1, mitochondrial release factors N(5)-glutamine)
- BCLAF1 (BCL2 associated transcription factor 1)
